Organism: Homo sapiens
Source: Enrichr library RNAseq Automatic GEO Signatures Human
Set type: genes differentially expressed between conditions of a GEO RNA-seq study

Up-regulated or higher (250):
ADAR, ADSS2, AP1M2, AP1S1, ARF6, ARFGEF3, ARPP19, ATAD2, ATP1B1, ATP6V0E1, ATP6V1A, B4GALNT4, BAMBI, BCL2L1, BRI3BP, CA12, CACFD1, CALR, CAPG, CBX3, CCNE2, CCT5, CD24, CDC42SE1, CDK12,
CERS2, CFB, CFL1, CHKA, CHST11, CHTOP, CKAP4, CLDN4, CLDN7, CLK2, COL10A1, CRABP2, CREB3L4, CSNK1A1, CXCR4, CYB5R1, DAXX, DCTPP1, DDR1, DHCR24, DNAH14, DSP, ECT2, EFNA1, EFNA4,
EIF3CL, EIF6, ENAH, ENC1, EPPK1, EPRS1, ERBB2, ERBB3, ESR1, EZR, F11R, FAM110A, FAM111A, FCGR3A, FKBP4, FOXA1, GALNT6, GALNT7, GATA3, GLO1, GPAA1, GPR68, GRB7, GREB1, H1-4,
H1-5, H2AC11, H2AC12, H2AC13, H2AC16, H2AC17, H2AC21, H2AC7, H2AC8, H2AX, H2BC10, H2BC11, H2BC12, H2BC13, H2BC14, H2BC15, H2BC17, H2BC18, H2BC21, H2BC26, H2BC3, H2BC5, H2BC6, H2BC7, H2BC8,
H2BC9, H3C1, H3C10, H3C12, H3C13, H3C14, H3C15, H3C2, H3C3, H3C7, H3C8, H4C1, H4C14, H4C16, HAX1, HDGF, HLA-DPB1, HLTF, HNRNPAB, HOXC10, HS6ST1, IDH2, IFI30, IGSF3, INTS7,
JPT2, KIF22, KIF2C, KIFC1, KIFC2, KPNA2, KRT18, KRT7, KRT8, LAD1, LMNB1, LRATD2, LSM12, LSR, MAGED2, MAL2, MAPK13, MARCKSL1, MAZ, MCM2, MCM4, MGAT2, MGAT4A, MORF4L2, MUC1,
NECAB3, NECTIN4, NHERF1, NHSL3, NONO, NOP56, PABPC1, PARP1, PFN1, PGAM5, PGAP3, PIGT, PIP4K2C, PKM, PLAAT4, PLEKHF2, POLE3, PPDPF, PPP1CB, PPP4C, PRLR, PRR15L, PRSS22, PSMB4, PTGFRN,
PTPN1, PYGO2, RAB17, RAB25, RACGAP1, RAD21, RALGPS2, RBBP9, RBM12, RCC1, RCC2, RFX5, RHPN1, RNF187, RP1-34B20.21, RP4-583P15.15, RPS10, RRS1, S100A14, S100A16, SACK1H, SAE1, SCNN1A, SDC4, SEPHS2,
SERPINA3, SFN, SH3BP4, SHB, SHMT2, SHROOM1, SLC16A6, SLC25A5, SLC39A6, SMC4, SMG5, SNAP47, SNRPB, SOX12, SOX4, SPDEF, SPINT1, SPTSSA, STIP1, SYT7, TAF5L, TAPBP, TIMCC, TMEM106C, TMEM132A,
TMEM183A, TMEM265, TMEM86A, TMEM9, TMPO, TMSB10, TOP2A, TPD52, TRIB3, TRIM26, TTC39A, TUBA1B, TUBB, TUFT1, UHMK1, VAMP8, VAV3, VCF1, VN1R53P, VPS37C, WDR76, WNT9A, ZBTB18, ZNF146, ZNF552

Down-regulated or lower (250):
SMOC1, TGFBR3, VWCE, CCR10, MSANTD1, RADIL, ZNF727, TLX3, MYO7B, MAOA, ATOH7, USP17L11, CYP4F35P, RBP7, SLC22A14, CD36, SLC2A7, CT476828.5, LHX6, HSPA12B, DUX4, LIMS2, GALNT8, BP-2189O9.2, DMD,
SOD3, TMEM255B, PCDH8, PELI2, NDN, BCRP2, KLHL30, AQP12B, LGI4, PSAPL1, TACR3, GRAPL, EGFEM1P, AC213203.1, NRXN1, PLIN1, DPT, WNT11, CLEC18A, CTRB2, MYBPC2, SCARA5, SOHLH1, SNTG2, GAB4,
GRIK1, SH2D5, CIDEC, TMEM100, SLC43A1, ARHGAP20, CLCNKB, FOSB, CFD, GOLGA8DP, SLC29A4, OR4K5, AQP7, EEPD1, SOX5, TMEM179, AC008132.13, LTK, P2RX6, YBX1P8, LEP, AC005033.6, COL25A1, REXO1L2P, ITGA7,
FREM2, KCNT1, MLXIPL, DUX4L16, ADGRG3, ITIH5, FRMD1, SAA1, GOLGA6L4, MRGPRF, HSPB7, RIMBP2, ASXL3, GPC3, PLPP7, ASPNAT, ATP2B3, TMIE, LNX1, CIDEA, MROH4P, EPHB1, SEMA3G, CNGB1, AC055876.1,
GNG11, CAV2, OPCML, PDE2A, DAB1, PCOLCE2, CACNA1I, CLEC3B, ZDHHC19, TNRC18P2, ID1, KCNIP2, TET1P1, TUBBP1, DNAH9, PWWP2AP1, HOXA3, GPR78, TBC1D26, BMP3, MAGEA9B, CLDN5, ADM, RAX, RRAD,
CDKN1C, ALDH1A2, PRAMEF10, PHF21B, PYGM, TTC34, RP11-69H7.2, ARHGAP6, MAT1A, FXYD1, PER1, CT476828.20, ROR1, IFNWP15, CLTCL1, FHL1, SLC7A10, KANK3, MPPED1, ECEL1, NUTM2F, TTLL10, MAGEA2, CTC-518B2.8, ECM2,
MYO15A, SHANK3, PRCD, ADH1B, ADAMTS18, CT476828.21, PDK4, TTLL8, LRTM3, OCA2, DUX4L18, IQSEC3, BCRP3, PGM5, DNM1P51, BMS1P17, MYOM1, EBF1, CD300LG, IGFBP6, ADGRA1, WSCD1, CRYAB, AQP7P1, COL21A1,
ARHGAP24, ADARB2, LPL, JPH3, ASB12, RNF150, G0S2, DTX1, OVCH2, TRHDE, CES1, PAMR1, GABRA5, FLT4, BTNL9, LDB2, GPIHBP1, CCDC144NL, MPP4, RP11-651J20.1, ADAM7, UPB1, CIMIP2B, RP11-407P18.1, ADIPOQ,
DNM1P34, NTRK2, CHD5, GDF10, CLEC4E, PLXNA4, KCNK4, HSPB6, OTOF, MAPK4, LVRN, STOX2, AOC3, CLCNKA, SHD, RP11-1G11.2, DUOX2, CAV1, FBLN5, SLC47A2, GRIP2, FABP4, ALK, AP000705.8, DENND2A,
KALRN, PPARG, COL6A6, MGAT3, TNFRSF8, FREM1, TNXB, DUX4L34, ATOH8, MLC1, SOX6, CCNYL2, TMEM132C, AGBL1, GGT2P, RAB44, DUX4L26, AC008072.1, DUX4L19, ITGA8, RP11-107P7.6, SLC1A7, GPR146, MID1, SCN4A

Set: High-Throughput Rna Triple-Negative Adjacent GSE113230 1
Study: GSE113230
